# LGR6 knockdown 96h MCF7

Organism: Homo sapiens
Source: Enrichr library L1000 Kinase and GPCR Perturbations
Set type: genes differentially expressed after knockdown, knockout, mutation or overexpression of the named gene
Resource: https://clue.io/

Up-regulated or higher (300):
IFT56, P4HTM, NPHP1, PDIA2, FAABTP, ZP2, IL1B, KRT19P2, FAM13B, INS, CRYBA1, PSMB6, SIGLEC8, ZKSCAN8, ALPK1, CTRB2, CBFA2T3, MORC2, ERAP2, MGC2752, PDC, OSGIN2, PADI4, PDHA1, OR3A3,
VPS53, H3C6, SSX3, LRRC19, SETDB1, CABP5, RIOK3, CACNA1G, MEF2D, YTHDF3, BPESC1, SNRPN, PNLIPRP2, HRH4, PDE6H, IL12A, TBX5, PHF14, COX10, KCNC3, RUFY1, WNT3, OR2B2, HRH2, MACF1,
KLHL35, UBQLN3, XCR1, RAVER2, ZFP36, PDYN, DCC, APOA4, CARD9, CLCA3P, DRICH1, NAG18, SLC30A4, TAAR5, URI1, P2RX2, CEP164, A4GNT, MST1L, STMN2, CEP97, H2AC13, HTR3B, ZNF273, PPIAL4A,
DKKL1, GUCY2F, ACKR3, PON1, USH2A, H2AP, TRPC5, FLJ11292, DCSTAMP, SIL1, CDIPT, ZNF154, PRKN, SLC38A4, TTPAL, SNHG3, ZNF287, PSAP, GPR63, HCG9, KRT7, LPAL2, SLC25A30, DNAAF8, CFAP43,
ZNF221, RNF17, MAML3, KCNJ6, CCDC181, ZNF208, CCDC71, ZNF224, MYEF2, IFT57, NCLN, CACFD1, MAP1A, KPNA5, KIAA0753, MASP1, MRPL24, MYO7A, PRPS1L1, PHF7, NPAS2, CACNG5, H2AC15, ASIC3, MAP3K8,
PARVB, PIAS2, SCG2, SLC67A1-AS, CCL13, MSX2, TNN, KIAA1654, CLN8, MLNR, SYNGR1, DDR1-DT, TMPRSS5, TUBA3D, FBXW10B, SLC6A7, RFX3, NAT8, PCDH11Y, CSHL1, DNAJC28, ARHGDIG, MUSK, TEF, INTS3,
SPTLC3, DNAH9, DNASE1, CLPS, ZER1, BAIAP3, CHRNE, CHAT, ELL, MAK, RYR2, MREG, ZNF331, LCOR, LOC257152, CADPS, OPN1SW, CFAP45, CRHR1, PRMT7, ZNF355P, PAPOLB, CDH9, TRPM3, NR5A1,
NCDN, CCDC144A, SLC2A9, OLIG2, CNIH3, ZNF205-AS1, CNOT4, PCDHGB5, CACNA1E, NANOG, KCNJ13, ELOA2, MVD, RPGR, HYMAI, QTGAL, SCO2, FCGR1A, KDM8, IFNA4, NRDE2, ANP32CP, MVP, SNX2, GSN-AS1,
LRIT1, B3GALT1, PPFIA2, TFPT, IL4, ZC2HC1A, LINC00837, SNTG2, CFAP74, IL1RAPL1, MBD1, IFNA21, LOC100287387, VAMP2, GALT, PSMD4, EYA4, PCDH11X, EIF5, DLL3, TRPC7, PTENP1, LRRN2, VEZT, ATP6V1C1,
NAIP, CALCR, MTRF1L, DRD3, GRIN2D, NOX3, FOXE3, DGCR6L, ARHGEF9, DENND6B, FSTL4, TAS2R8, H2AC18, DIDO1, MYH4, GLT8D2, MAVS, RETN, GH1, SRSF8, TRIM48, SLC10A1, PCDHGA8, GNB1, HECW1,
BTN2A2, PCDHGA1, CEBPZ, DHX38, MICOS10P1, BCORL1, HSPB7, CAMK1G, VN1R1, GIP, ADRA1A, IFNA2, TSC2, ADAM18, OR7E19P, NMBR, SMAD9, CCDC9, RFX1, GUCA1A, KRT37, N4BP2L2-IT2, LGALS13, CADM3, TMEM134,
GPR75, AMELX, SLC6A2, MAGEB3, H4C4, KCNJ5, GNRHR, SLC4A10, ZIC3, CDC50A, MAU2, ZNF768, VDAC1, LOC51145, MAPK8IP1, ULK4, EDA, SPATA31F2P, RUNX1, CCDC170, NUDT13, KRT33B, SSTR4, ARFRP1, TRPC3

Down-regulated or lower (300):
ADGRF5, ADNP2, ADRB2, AGK, AGO1, AGO3, AHCTF1, ALKBH1, ANAPC1, ANXA2, ANXA2P3, AP4S1, ARFGEF2, ARMH3, ASCC1, ATP6V1G2, ATXN7L1, AURKC, BIRC5, BNIP1, BRAF, BRD7P3, BUB1, C2orf72, CACNA2D1,
CACNG1, CAND1, CCDC15, CCDC30, CCL24, CD226, CDC25C, CDC42, CDK4, CENPI, CENPN, CHAF1A, CHAF1B, CLASP2, COQ7, CREBBP, CRYBB3, CSK, CSTF1, CSTF2, CTDSPL, CTNNBL1, DAB1, DDX19A, DGUOK,
DNAJC8, DOCK10, DR1, DSCC1, DTL, EFR3B, ELAC1, ENOX1, EPB41L2, ERAL1, ERC1, ERCC8, ESD, EVA1B, EXO1, EXOG, EYA3, FAM120C, FANCC, FANCI, FBXO22, FBXO5, FGF23, FRS3, FUT5,
GABPA, GEMIN2, GINS3, GMPR2, GNA14, GPATCH8, GRM8, GTF2IRD1, GTSE1, H2BC13, HAUS3, HEATR1, HEYL, HIF3A, HJURP, HMGB1, HMGCR, HNRNPUL1, HOXD13, HS2ST1, HTR1A, IL1A, INTS11, IQSEC1, ITGAX,
JAK2, KANK1, KANK3, KDM3B, KIF11, KIF18B, KIF20B, KIF23, KIR3DX1, KRT76, KSR1, LARS2, LAS1L, LFNG, LIM2, LRRC75B, MAP3K9, MAP6D1, MBP, MBTPS2, MCM10, MED18, MED22, MFAP3, MIER2,
MINAR1, MKRN2, MKRN3, MKS1, MMP25, MOCS3, MPP3, MRAS, MRPL19, MRPL20, MSH6, MTA2, MTMR4, MTOR, MUTYH, MYOD1, NAP1L1, NAP1L4, NCAPD3, NCAPH2, NCBP1, NCOA4, NF1, NFKBIA, NKX2-8,
NOL6, NOL8, NOS1, NRL, NUBPL, NUDT1, NUDT7, NUP160, NUP188, NUP42, NUP62CL, NUP85, OLFML3, OR3A2, PAK2, PALB2, PARG, PBRM1, PCDHA3, PCIF1, PCLAF, PCNA, PCYT1A, PDE1C, PDE4A,
PHF2, PHLDA1, PLA2G12A, PLCG1, PLEKHA1, PLEKHA8P1, PLEKHM2, PLK4, PLLP, PLOD1, PNPLA3, POMT1, POU6F1, PPM1G, PPP2R2B, PRKAA1, PRKCA, PROP1, PROZ, PSG11, PSMC2, PSMC3IP, PTPN21, PTRH2, PURG,
QRICH1, RAB11FIP5, RAD54B, RECQL4, REEP2, REST, REXO4, RFPL3, RGS4, RIPOR1, RNF8, RP2, RPE65, RPL21, RPS6KA3, RRM1, RUNX2, SAE1, SAR1B, SAXO6, SDAD1, SERPINA10, SETD4, SHCBP1, SIGLEC5,
SIRPB1, SLC25A40, SLC26A4, SLC35C1, SLC37A4, SLC44A1, SLC5A6, SLC67A2, SLC6A5, SLC7A1, SMARCD1, SNAP91, SNTB1, SP2, SPACA1, SPAG5, SPDL1, SPR, SPRING1, SPTAN1, ST3GAL2, STAG3L4, STARD8, STK24, SULT1E1,
SUMO2, SUPT6H, SYT12, TAF1, TARDBP, TBC1D1, TBKBP1, TCF3, TEDC2, TFAP4, THAP11, TIMELESS, TIMM50, TIPARP, TJP1, TM4SF1, TMEM209, TMEM214, TMEM50A, TMEM97, TOP3A, TRAIP, TRAPPC9, TREX1, TRIM26,
TRIM28, TRIM33, TRPM8, TRPV1, TTF1, TYMS, TYRO3, UBA6, UBE2D1, UBOX5, UTP25, VIP, VPS33B, VWA7, WASF2, WDCP, WDR62, WTAP, ZBTB14, ZBTB5, ZFR2, ZMYM2, ZNF286A, ZNF410, ZNF7
